Organism: Homo sapiens
Source: Enrichr library LINCS L1000 Chem Pert
Set type: genes differentially expressed after treatment with a drug or compound
Resource: https://clue.io/

Up-regulated or higher (27):
- MSH6 (mutS homolog 6)
- COPS7A (COP9 signalosome subunit 7A)
- PGGT1B (protein geranylgeranyltransferase type I subunit beta)
- RAD50 (RAD50 double strand break repair protein)
- GNB5 (G protein subunit beta 5)
- CCHCR1 (coiled-coil alpha-helical rod protein 1)
- DLGAP1 (DLG associated protein 1)
- CLPX (caseinolytic mitochondrial matrix peptidase chaperone subunit X)
- TBC1D13 (TBC1 domain family member 13)
- CFAP45 (cilia and flagella associated protein 45)
- EI24 (EI24 autophagy associated transmembrane protein)
- EPRS1 (glutamyl-prolyl-tRNA synthetase 1)
- CBFA2T2 (CBFA2/RUNX1 partner transcriptional co-repressor 2)
- CALM1 (calmodulin 1)
- CA12 (carbonic anhydrase 12)
- NPR1 (natriuretic peptide receptor 1)
- MTCL1 (microtubule crosslinking factor 1)
- ARHGAP28 (Rho GTPase activating protein 28)
- KCNK1 (potassium two pore domain channel subfamily K member 1)
- GOLGA2 (golgin A2)
- NAXD (NAD(P)HX dehydratase)
- ABL1 (ABL proto-oncogene 1, non-receptor tyrosine kinase)
- SLC25A14 (solute carrier family 25 member 14)
- CHML (CHM like Rab escort protein)
- EP400 (E1A binding protein p400)
- CHRDL1 (chordin like 1)
- TAX1BP1 (Tax1 binding protein 1)

Down-regulated or lower (18):
EID1 ADAMTS7 ATP6V1D MBNL2 CNOT4 B3GALT1 CCDC144A ARHGAP15 PIGB UTP25 EED DKFZP434A062 IL1B COASY ABCC8 CHRNA4 MCM3 PLS1

Gene set: CPC014 VCAP 6H-BRD-U04166717-10.0
